Gene set: CA-68-SW47_0.1uM
Species: Homo sapiens
Database: Harmonizome dataset NIBR DRUG-seq U2OS MoA Box Gene Expression Profiles
Description: Dose=0.1uM, Sib-1893, mgluR5 Antagonists targeting GRM5 (Novartis, 5311432)
Link: https://pubchem.ncbi.nlm.nih.gov/compound/5311432
Set type: drug perturbation
Association: gene-drug perturbation associations by differential expression of gene following drug perturbation
Measurement: gene expression by RNA-seq

Increased expression (16):
SERP1, RPLP1, RPL38, RPS21, MTLN, RPS19, NT5DC2, MDH2, C19orf33, RPS29, NDUFA3, RPL36, UCK2, IL18, RPS27, RPS14

Decreased expression (3):
- RASSF4 (Ras association domain family member 4)
- MAGED1 (MAGE family member D1)
- ARL2BP (ARF like GTPase 2 binding protein)
